bexarotene DB00307 human GSE12791 sample 2681
Homo sapiens, Enrichr library Drug Perturbations from GEO

Study: GSE12791
Set type: genes differentially expressed after treatment with a drug or compound
Resource: http://www.ncbi.nlm.nih.gov/geo/

Up-regulated or higher (347):
SNRPG, HINT1, SUMO2, PMP22, DUSP10, ARF1, CDKN1A, IFITM3, PLK2, CST3, HLA-E, TNFSF10, GRN, ATRAID, HEXB, COX5A, TOMM20, IMP3, PSMB6, H2BC12, TFRC, IPO5, UXT, CEPT1, GFPT2,
MANF, PSMB1, PTMA, SNRPF, RPS15, NME1-NME2, APMAP, C5orf15, PDIA3, PNMA1, UQCRQ, CTSD, SSR1, PTTG1, HLA-DRB1, CREG1, CCN2, UNC50, BSG, HLA-DPA1, ATP5F1C, ERH, PACSIN2, RPS16, CSF1,
SLC30A1, TNS3, PRKAR1A, NDUFAB1, RPS14, LSM3, RHOBTB3, TOMM6, BMP4, MGST3, CST6, RPL29, SSR2, PDIA6, BTN3A2, PBK, HLA-B, PSMB7, IGFBP7, RPS23, NPTN, PRDX6, CTSB, XAGE1B, ISCU,
UBL5, RPL13A, ATP1A1, ILF2, ADAM10, CEBPB, EVI2B, PSMA3, RCN2, DECR1, LAPTM4A, TMX1, TRMT112, ATP6AP2, ATP5F1E, H2BC7, TMEM59, RPL28, TMED9, RPL27, H2BC5, ADIRF, NDUFB4, TIMM8B, HSPD1,
P4HB, FKBP3, DCTN3, ATP5F1A, AP2S1, GPX4, CCT5, EDIL3, TMEM158, GNPDA1, PKM, H2BC12L, EPHX1, WDR83OS, ATP1B1, SPRY2, JTB, DAAM1, CKAP4, RPL19, MIF, DAG1, NDUFB1, UQCR10, SPCS1,
SEC61B, RPN2, COX7C, CLU, CAPG, EIF3E, GNG10, PPIB, PSMA4, TXNIP, TMEM14A, UQCR11, EMP3, RPL30, LGALS3BP, CSGALNACT1, SNX3, CD74, SCG2, ASAH1, NDUFB5, UBB, ANXA8, UBE2C, UBA2,
SDCBP, RPS29, HLA-DRA, TSPAN3, BTG1, HLA-DRB5, LAMTOR5, SEC11A, NFE2L2, CST7, FTH1, MATR3, CDC50A, H2AC6, RPS27, RPL18AP3, DDX39A, H2BC9, COX6A1, H2AC19, DDOST, MORF4, LGALS3, CUTA, CD164,
DNAJA1, EVI2A, IFI16, EFNB2, NQO1, RAP1A, RPLP1, C3, HLA-J, RPL13AP6, RHOC, CANX, AP2M1, IGFBP4, HNRNPA3, PSME2, PRMT1, IFNGR1, BANF1, GNAI3, MYDGF, AOPEP, TUBB3, CHMP5, HLA-DPB1,
TBCA, PSMB8, LCN2, TAGLN2, ATP5PB, EMC7, TMSB4X, ENY2, COL4A2, PLAAT3, B2M, HSP90B1, SERINC1, CYTIP, MDH1, NDUFA13, MORF4L1, ATP5MC3, SELENOF, SCG5, ID1, CNIH1, H2BC6, FUCA1, FTH1P5,
PPT1, CYB5R3, CAPZA1, RBBP7, ALDOA, UQCRFS1, HLA-A, RPS27L, RPS26, TAP1, DYNLL1, HSPE1, EIF1, EIF3K, RABAC1, RPS11, PSAP, NDUFB11, ANXA6, PSMA5, TFPI2, NOP10, PSMB3, MPC2, CRIM1,
RPS17, GLB1, H1-2, HLA-F, CD58, GNG5, HMGN3, PLAAT4, UBA52, CTSA, DPYD, SNRPD2, ATP6V1G1, GPX1, COX6C, SRGN, CPD, BASP1, RAC2, ATP5PD, PTTG1IP, HIF1A, FAH, TM9SF2, PSME1,
SAP18, PSMB9, HSP90AA1, BLOC1S5, SLC20A1, TOP2A, ERP29, KLHDC2, BTF3, TIMP1, CTSH, CTNNB1, PSMA6, NDUFB6, STK24, RTRAF, NOMO2, ID3, GABARAP, CYP1B1, ARF4, GNG11, IGFBP3, CPOX, MMADHC,
ETFA, NPC2, RPS14P3, SNAPC1, SARAF, ATP5MJ, FTL, AHCYL1, BCAS2, BST2, PRDX4, HLA-G, NGRN, PRC1, FN1, H3P6, GGH, ARL6IP5, AKR1B1, SEPTIN2, TXNDC15, PSMA7, EMC2, UQCRB, TMED10,
VPS26A, LAMP1, TUBB4B, MZT2A, ARPC5, CD55, RPS12, UBC, FAM3C, CDK4, DYNLT1, CPE, PSMD6, CSTB, CYC1, SAA2, CKS1B, COX5B, TUBB, EIF4A2, HLA-C, ARL4C

Down-regulated or lower (253):
ACTB ACTG1 ALG5 AMIGO2 ANXA2 ANXA2P2 ANXA3 ANXA5 ARHGAP29 ARPC1A ARPC1B ASNS ATF4 AXL BCAP31 BEX3 BNIP3 BUB3 CAP1 CARS1 CBX1 CCNA1 CCNI CD59 CD63
CD81 CD9 CDH11 CETN2 CHCHD2 CKAP2 CNN3 COPB1 CORO1C COX7B COX8A CTCFL CTNNAL1 CTSC CXCL8 CYCS DBI DDAH1 DDX21 DDX47 DERA DHCR24 DKK1 DNAJC15 DPYSL2
DSG2 DSP DSTN DUSP5 DUSP6 EEF1A1 EEF1A1P9 EEF1B2 EEF1G EEF2 EIF3B EIF4A1 EIF4G2 EIF4H ENO1 ESD EXOSC8 F2RL1 F3 FAT1 FAU FDFT1 FHL2 FILIP1L FKBP1A
FLNA FLNB FSTL1 GAPDH GARS1 GLO1 GPRC5A GTF3A HMGB1 HMGB2 HMGB3 HMGN1 HNRNPA1 HNRNPA1P10 HNRNPA2B1 HPRT1 HSD17B12 HSPA8 HSPH1 HTRA1 HUWE1 IER3 IL24 IL6 INHBA
INSIG1 IRAK1 JPT1 KRT18 KRT19 KRT7 KRT8 LAMB3 LDHA LDHB LGALS1 LIMA1 LIMCH1 LOC100505584 MATN2 MCTS1 MEST MICAL2 MORC4 MORF4L2 MSMO1 MSN MT1E MT1H MT1HL1
MT1X MT2A MTCH1 NDRG1 NDUFA1 NONO NPM1 NPPB NUDT15 ODC1 PABPC1 PABPC3 PALLD PARK7 PARP4 PDGFC PDLIM1 PEA15 PFDN5 PFKP PFN1 PGAM1 PGK1 PGM1 PHB2
PLAT PLS3 POLR1D POLR2B POMP PPA1 PPIA PPME1 PRDX1 PRSS1 PRSS2 PRSS23 PRSS3P2 PSMA1 PSMD2 PTX3 RAC1 RACGAP1 RBPJ RCN1 REXO2 RLIM RPL10 RPL11 RPL21
RPL27A RPL3 RPL32 RPL34 RPL36A RPL39 RPL4 RPL41 RPL8 RPL9 RPLP0 RPS13 RPS18 RPS24 RPS27A RPS3 RPS3A RPS4X RPS8 RPSA RRM1 RTL8C S100A10 S100A11 S100A2
S100A4 S100A6 SACS SCD SEC61G SEM1 SERPINB2 SERPINE1 SFN SLC25A3 SLC25A5 SLC38A1 SLC38A2 SLC7A1 SMURF2 SNRPB SNRPB2 SPANXB1 SPANXC SPINT2 SRPX SSR4 STRAP TAF1D TALDO1
TARS1 TCEAL9 THBS1 TKT TMBIM6 TMEM135 TMSB10 TPI1 TPT1 TRAM2 TRBC1 TSC22D1 TUBA1A TUBA1B TUBA1C TUBB6 TXNRD1 UAP1 UBE2A UBE2D3 UGCG UQCRH VAMP8 VEGFA VIM
WDR1 YBX1 ZNF185
